Gene set: CSTB_KO_GDS5089_565_mouse_cerebellum and granule neurons
Species: Mus musculus (genes given as human orthologs)
Database: Harmonizome dataset GEO Signatures of Differentially Expressed Genes for Gene Perturbations
Study: GDS5089
Link: http://www.ncbi.nlm.nih.gov/geo/query/acc.cgi?acc=GDS5089
Set type: gene perturbation
Association: gene-gene associations by differential expression of gene A following perturbation of gene B
Measurement: gene expression by microarray

Increased expression (274):
TGFBI, CYTH1, TATDN2, MYO7A, SLC9B2, PLA2G1B, RAD23B, NUSAP1, LBP, MRC1, POP7, SLMAP, ECT2, GPX8, ARHGDIG, TMEM39B, AURKB, DNAH6, MOXD1, FREM1, PPP4C, STRBP, MORC1, OLFML1, PHLDB2,
CDH26, CLCN1, CLIC4, ARPC2, FRAT1, GSX1, CNTFR, HAUS6, KCNE2, EFCAB11, ETV5, FASTKD1, CHTF8, WDR86, CDC42SE1, OTX2, NAA38, DPP6, VGLL4, RAB5C, CLDN2, BARX2, TAF13, RPL3, IGFBP2,
CAPSL, HFE, ZNHIT3, XCL1, SYCE1L, AGFG2, IQSEC3, COL8A2, DPP7, PRRC2C, MAX, DNAL4, DLGAP3, NRXN2, UBTF, PUS1, GAN, COCH, MRPL15, ABCA4, MPST, KIAA0513, BBS1, EIF2S3, SLC4A2,
TPCN2, LRRC23, DENND2D, FOXJ1, ISOC1, PNPLA3, TTR, PRKAR2A, SULF1, SLC16A2, ISLR2, TRPM3, TPD52L3, HSPA4, RFX8, NSUN5, CA12, POSTN, SNX33, RNF168, ZNF146, SEC23IP, RANBP10, CCN4, ENSA,
CASP8AP2, TNFRSF9, PKDCC, SHTN1, KGD4, MDFIC, CELF3, ENPP2, TUB, LVRN, RNPC3, FHL5, RRAGA, EXOSC4, PEX5, CLIC6, HTR2C, CPLX2, MACROD1, TAF15, CTSK, SLC6A2, FOXO1, RAI2, CDC42EP2,
PSAP, DMAC1, FCRLA, DRAXIN, ATP7A, B3GALT2, LAMTOR2, UTP3, NECAB1, EN1, IL33, KCNJ13, ZAP70, SVEP1, ALB, NEUROG2, BBS5, KDELR1, PLA2G10, TMEM26, EXOC2, MMP16, LRATD2, COL8A1, PBDC1,
CYB561, BTD, FAM167A, H19, PCDH8, HSD11B2, NAGK, SLC4A5, SETD5, HSD17B11, CYP8B1, PCDHB15, GRAMD1B, LYAR, DMTN, DUSP6, SYT16, PDE1C, FXYD1, CALML4, TUBB6, DMP1, PSMC1, YES1, DLX2,
ZNHIT1, GCLC, FAM110A, TARS2, PPFIBP2, CDH11, PCDHB11, GAS2L3, AMMECR1, NCKAP5, THOC2, CDKN2A, OLIG3, MANBA, ACKR5, SPA17, ARF6, PRSS12, ATP1A1, EEFSEC, SPSB4, AUH, GPC2, LUM, NPY2R,
SLC26A11, ZIC2, SLC1A2, ANAPC10, TMEM132D, R3HDM2, CRYBG3, CLEC3B, HSPA4L, PI4K2A, AQP1, SAFB2, DCAF10, COLEC12, SHROOM4, A2M, PCDHB3, CFL1, NID2, ZSWIM3, LYST, CRLF2, EPB42, TBCD, PPM1N,
CCNE2, DENND2A, MPZ, TLCD2, SOSTDC1, ARL6IP5, MDFI, PCDHB16, ANO6, ZMAT5, DYNLRB2, FANCF, IFT80, SLC38A10, ABCG8, COPS7B, ARNT2, TTC5, JPT2, EGFLAM, UNC5D, FANK1, PPP1R3B, ENKUR, CSTB,
TBL1X, USP9Y, DUSP1, LAMA2, MCM6, RSL1D1, SDHAF2, TDG, RBP1, RALY, PRKAA1, CA14, MLF1, FOLR1, GIPC2, MGARP, WIF1, LOC100507656, HSD17B13, NLN, CYP51A1, COTL1, VAT1L, NDUFV2

Decreased expression (203):
NMRAL1 TAS2R4 MMP9 IL23A NCKIPSD B3GALT6 PRKCE JAK1 MYBPC3 PPP3R2 ALDH1A1 UGT8 LDOC1 IL1RAPL2 FAM13C CA4 DLG5 PGPEP1L PEA15 EDAR PDLIM2 CLTA RGS1 ZBTB5 ZC3H4
GABRG1 ENPP6 COL23A1 ZNF653 CASR DZIP1 TACC1 COL7A1 PKP1 TMX4 REEP6 INPP4A KLC4 CD74 SFT2D1 KCNA1 OBI1 BDH1 MAGED1 RAB11FIP5 ABCA9 NTSR2 PDIK1L S100B CPEB1
CPA4 ADAMTS18 GABRA6 PIGS MOG GABRD SH2D6 MEF2D DDX3Y PHF7 RFESD AGT FAM107A KDM5D ABCC3 ELMOD1 POMC ADAM11 USF3 NUDT19 NLRC5 SLC24A3 LCP1 CNMD XPO6
OR52A1 KIFBP NEFH PVALB SST ADAMTS1 HSD11B1 MAG SYT12 CACNA2D3 MARCHF3 SOWAHB PAOX ADAT2 MARCHF11 ZNF148 KDM2A ENO2 RGS8 SMUG1 TMEM63C PAH RNF112 HARBI1 GPRC5D
TIFA SLC2A6 CIB2 PCBP3 NEU3 KRTAP4-3 DCT EPHX4 LGI3 KCNMB1 NINJ2 FAM110C OAZ3 ZNF512 STK24 MPEG1 OXLD1 MBP MAL GPR26 CPA6 CNP MINAR2 CPS1 ATE1
PTGDS PLLP RYR2 TUBB4A PLP1 MYL6B THY1 RASGRF1 MOBP ATP4A OMD ADAR ORAI3 LHX9 TMBIM1 ELAC2 YPEL5 FAM78A PSD2 RGS9 DCTN5 COPE NOS3 CORIN CENPB
LZIC NDUFA8 DHX36 CBFB FGF7 KMT5B PLEKHA3 ZDHHC22 TSPAN4 NRP2 ATP6V1C2 VEGFD FAT2 ZBTB8B OVGP1 SUCNR1 MFAP5 CDH22 POFUT4 SLC17A7 SPEN NKRF TMEM151B SAMD12 ADGRE1
SAFB POP4 EIF3G COQ6 MDM4 DSC2 MAL2 PLEKHM2 NEUROG3 MAST1 NAA10 SPRYD4 LRRC20 XRN1 RNF208 RAD51AP1 PHOSPHO2 CDV3 SPRY4 PCDH9 SACK1E SEMA3G MRPS17 FAM227A ATXN10
GRIA3 RABEP1 SNRNP200
